Gene set: MCF7 QUISINOSTAT 10UM 24H
Species: Homo sapiens
Database: Enrichr library Sciplex Drug Perturbation Signatures 2025
Set type: genes differentially expressed after treatment with a drug or compound
Resource: https://jaspar.elixir.no/

Up-regulated or higher (500):
AAMDC ABHD3 ABTB2 ABTB3 ACACA ACADSB ACAP2 ACLY ACSBG1 ACSL3 ACSL4 ACSS2 ACTG1 ADAMTS17 ADAMTS6 AFF4 AGMO AGTPBP1 AHNAK2 AKAP13 ALDOC AP1B1 API5 APLP2 ARFIP1
ARHGAP26 ARHGAP9 ARHGEF4 ARIH1 ARL13B ARL6IP1 ARL8B ARRDC4 ATF7IP2 ATG4B ATP1B2 ATP2B4 ATP5F1B ATP6AP2 ATP6V0A1 ATP6V0D1 ATP6V1A ATP6V1C1 ATP6V1D ATP6V1H BAIAP2 BAIAP3 BBLN BBS9 BCAS2
BCKDHB BOLA1 BSG C1S CACUL1 CADM2 CALM1 CALN1 CALR CALU CAVIN1 CBFA2T2 CCDC148 CCDC186 CCDC47 CCDC88A CCNYL1 CCS CCSER2 CD81 CDC37 CDKL5 CEACAM20 CEP112 CEP290
CERS6 CFAP299 CGREF1 CHGA CHKA CHPF CLCN3 CLEC16A CLEC4C CLIP2 CLTCL1 CLU COG5 COL26A1 COPA COPE CORO1C COTL1 COX6A1 CPEB4 CPM CREB3L2 CRISPLD2 CRY1 CST3
CYP46A1 CYP4F2 CYTH1 CYTH3 DACH2 DAD1 DCXR DDIT3 DENND2C DENND3 DENND4A DFFA DHCR7 DHRS2 DNAH12 DNAH3 DNAI1 DNAJC1 DOCK4 DPF3 DPM1 DUS2 DYNLL2 EDA EDEM3
EEA1 EEF2 EEFSEC EGFL7 EIF2B3 EIF4EBP2 ELMO1 EML4 ENPP2 EPPK1 ERBB4 ERC1 ERN1 ERP44 ESPN ETV7 EXOC6B EXT1 EXTL3 FAM117A FAM120B FAM13B FAM174B FAM234A FAM91A1
FARP2 FBH1 FBXL2 FBXO33 FDFT1 FGF12 FIRRM FMN1 FMNL2 FRMD5 FRYL FSTL5 FTCD FTL FYN GABRB3 GBP2 GCDH GCLC GCNT2 GDE1 GLS2 GM2A GMCL1 GNG7
GNS GOLGB1 GOLM2 GPATCH2L GPR137C GPR155 GRB2 GRN H1-0 H2AC6 H2BC5 H2BC8 H3-3B H3C12 H4C8 HABP4 HEATR5A HERC1 HIP1 HLTF HMGCR HMGCS1 HOMER1 HSD17B11 HSP90AA1
HSP90B1 HYCC1 HYCC2 IDH1 IDI1 IFT88 IL21R INPP5A INPP5F INSIG1 IRGM ITPR2 JPT1 KANTR KCNAB1 KDM1B KDM5B KIDINS220 KIF13B KIF3A KIF3B KIF5C KLHL13 KLHL24 KLHL28
KLHL29 KNTC1 KREMEN1 L2HGDH LAMP2 LDAF1 LDLR LGALS1 LGMN LIMA1 LMBR1 LMTK2 LMTK3 LPCAT3 LPIN1 LYST MACROD2 MAGT1 MAP1B MAP3K13 MAP3K3 MAPK8 MARCHF6 MARK3 MAX
MCCC1 MED9 METAP2 MFGE8 MFSD8 MICA MICU1 MINDY3 MLF1 MLLT3 MORF4L1 MPP2 MT1X MT2A MTHFR MUSK MYL12A MYL6 MYO10 NARS2 NBEA NBEAL1 NCOA3 NEK1 NFU1
NME7 NPC1 NPC2 NR1H4 NR6A1 NSMCE2 NXN ODF2 OGA ORMDL2 OSBPL8 OTUD7A OTUD7B OTULINL P4HB PABPC1 PAG1 PALLD PANK3 PARP16 PARP4 PCBP3 PCDH9 PCLO PCNX4
PCP4L1 PCYOX1 PEAK1 PGM2L1 PHF14 PIAS1 PIK3C2A PIK3R4 PIP5K1A PITPNA PITRM1 PKM PKNOX2 PLA2G15 PLCL1 PLD3 PLEKHB2 PLEKHM3 PMEL PNPLA2 PNPLA8 POLG2 POLR2L PPFIA1 PPHLN1
PPM1D PPM1E PPP1R12B PPP1R13B PPP1R3A PPP4R4 PRDX1 PRIM2 PRKCA PRKCSH PSMD6 PTGES2 PTPN1 PTPRN2 R3HCC1 RAB3A RAB3IP RAB7A RABGAP1L RAD51B RAD51C RALGAPA2 RANBP10 RARS1 RB1CC1
RBBP5 RERE RILPL2 RNASE7 RNF114 RNF19A RNF216 RNFT1 RNFT2 RNGTT ROBO1 RPL11 RPL18 RPL28 RPL32 RPL38 RPL3L RPLP0 RPLP1 RPLP2 RPS18 RPS21 RPS27 RPS5 RSU1
RTF1 RUNDC3B SACS SAR1A SBNO1 SCD SCGB1D1 SCPEP1 SEC22A SEL1L SELENOP SEMA4D SENP5 SEPTIN10 SFTPA2 SGPL1 SH3GL3 SIRT2 SKIC3 SLC16A10 SLC23A1 SLC25A1 SLC25A21 SLC31A1 SLC35F4
SLC45A4 SLC9A1 SLCO2B1 SLIT2 SMARCD3 SMYD3 SND1 SOAT1 SOD1 SORBS1 SPAG9 SPATA17 SPG7 SPTAN1 SQLE SQSTM1 SREBF1 SRRM3 SSBP2 SSR1 STARD4 STAT1 STAT3 SUFU SYAP1
TAF3 TAOK3 TASP1 TBCE TCN2 TCTN3 TECPR1 TENM1 TEX14 TEX2 THEM4 TIMP3 TLE4 TM7SF2 TMBIM6 TMEM135 TMEM192 TMOD2 TMPRSS9 TNFRSF10B TOP1 TOR1AIP2 TP63 TRIM2 TRIM37
TTC1 TUBA1A TUFT1 TXNDC16 TXNIP TYW1B UBA52 UBAP2 UBB UBE4A UBL4A UBR3 UGGT1 ULK4 USP15 USP20 USP49 USP8 USP9X VCL VDAC2 VGF VMP1 VPS53 VPS8
WARS1 WASHC4 WDR19 WDR44 WDR47 WDR70 WIPI1 WIPI2 WSCD1 XPR1 XRRA1 YPEL2 ZBTB20 ZBTB43 ZCCHC14 ZER1 ZFP90 ZHX3 ZKSCAN1 ZKSCAN5 ZNF280C ZNF281 ZNF367 ZSCAN23 ZSWIM6

Down-regulated or lower (499):
STRN3, MSI2, GPC6, EXOC4, RPL15, HMGB1, ESR1, TRIO, CCND1, RSF1, GNA14, MCCC2, NFIB, TMOD3, BIRC6, PARD3B, RREB1, DENND1A, ERBIN, JARID2, ELP2, FBXL17, MAP4, TLK2, HUWE1,
MYO5C, PLXDC2, MAP3K20, KRT18, S100A10, MYO6, BAZ2B, CYRIB, ECPAS, PAPSS2, GABPB2, CSDE1, CXXC5, TMEM150C, PRKDC, PCED1B, GATA3, ERBB3, PACS1, PKP4, ZHX2, SFXN2, NEBL, LARP1, BTBD7,
PRC1, SDK1, GRHL2, ADAMTS19, TET2, TMEM64, CTSD, COBLL1, RBM39, RPRD2, LGALS3, ATXN2, NT5C2, NF1, ADNP, ZFHX3, BPTF, GNGT1, CALCR, PAN3, REV3L, FLNB, PBX3, ATXN1, KDM2A,
FXYD3, BRCA1, TPD52, PCDH7, MKI67, RERG, PRRC2B, UTRN, TOP2B, LRP10, FAM120A, EMCN, ADCY1, LARGE1, RAD21, GPRC5A, IRS1, NUP210, DDX17, ENOSF1, TMPO, WDFY3, NECAB1, MLLT10, PDS5A,
EIF4G3, LSM14A, NRG3, ATAD2, PARD3, SMARCA4, SEMA3C, CBX5, UNK, SETD2, KPNB1, ATP8B1, TJP1, CLDN3, MAPKAP1, SGCG, LLGL2, MYOF, RPL30, ELAPOR1, TRIM56, WWC1, DLG5, MTA3, KCNK6,
CUX1, LONRF2, PUM2, CUL3, ANP32B, BAZ1B, SPTSSB, THOC7, NPEPPS, MBTPS1, PBX1, MAP4K3, NR2F2, MB21D2, ACTN4, PKN2, SIDT1, NPAS3, EEIG1, SULF2, NHSL1, CPT1A, ADCY9, HNRNPA2B1, SHANK2,
ARID4B, TANC2, MLPH, LRIF1, SLTM, SCAF11, USP3, GNAS, CELSR2, GPHN, LRBA, TNPO2, NCOR1, PTPRJ, PFN1, XPO1, AVL9, IGFBP5, GSE1, INPP4B, RPS2, FNBP4, CHD6, AGAP1, ATXN7L1,
SRRM2, NCKAP5, NRIP1, KANSL1, ARID1B, ASH1L, CENPP, KMT5B, DCDC2, PIP4K2A, HS3ST3A1, BCAS3, HECW2, PRRC2C, HMCN1, STARD13, RBPMS, CDV3, TUBA1B, TBL1XR1, SH3D19, NUCKS1, USP34, CSE1L, PTPRF,
APBB2, NCAPG2, NOS1AP, PHIP, RANBP17, UGDH, EIF4G1, DGKH, PATJ, MAML3, ARFGEF3, PMEPA1, VPS72, MED13, PITPNC1, DTNA, KAT6B, BAZ1A, CUEDC1, SOS1, ZFAND3, HACD2, NRCAM, NECTIN2, DSPP,
HECTD1, STAG2, ELOF1, ARID2, TCF12, PTPRK, DDX6, EPS15L1, PTK2, PPP2R5E, JUP, PTBP3, SPATS2, PDS5B, OPA3, SLC39A6, AMZ1, NSD2, TRIM33, ARHGAP35, GAPDH, PRR11, UBE4B, CAPZB, TENM3,
TBC1D5, AK1, BRWD1, FGF13, AOPEP, MCM4, SYTL2, MAST4, TNPO1, ZNF148, DSCAM, LRP1B, STXBP5, MAVS, DEK, PUS7, TRPS1, DDAH1, DST, ANKRD11, ASPM, PAWR, ESRP1, TMCC1, PDXK,
COP1, TMEM164, RDX, HIF1A, SET, SPIDR, PCSK6, WAC, FANCI, AHNAK, SMAD3, PLEKHA7, PARD6B, HNRNPU, AREG, CREBBP, RNASE12, RBM15, TOP6BL, PDE8A, NSD1, STC2, XRCC5, AGR2, WWOX,
SYT1, RHOBTB3, PTMA, ZFR, CHD9, SENP6, CTBP2, WNK1, TUBB, ENO1, THRB, GREB1, NRP1, CELSR1, NAV1, VPS13B, ARSG, MAGI3, FREM2, BCL2, SLC38A1, PIEZO1, ACBD6, HDGF, UVRAG,
CCDC170, NCOA2, EHMT1, ADGRG6, KRT8, UBE2K, TMPRSS4, GTF2I, DNMBP, PPP1CA, BCAS4, TLK1, SLC6A14, FAM168A, MALRD1, TPM4, SMC4, JMJD1C, SPTBN1, SMURF1, RPS3, CD63, HSPB1, EEF1A2, CENPF,
EIF4B, TPD52L1, RMND1, HACD3, PPP1R12A, ANK3, TCF25, YWHAE, ATXN7, SIPA1L1, MACF1, APPBP2, BMPR2, SACK1B, CHD4, IGFBP4, SLC24A3, UBR5, SRGAP1, PHACTR2, PGR, MIS18BP1, SMIM14, RBM47, CLIP1,
YWHAZ, PRKCE, BRCA2, ATP9A, LPCAT1, TPR, SASH1, BRIP1, RGS6, GNB1, TRIP12, UBE2R2, RAB31, ZMYM2, PHC3, FUT8, NIPBL, MTCL2, TET3, SPPL2A, PIK3R1, PKIB, TRPM7, CA12, SMARCC1,
ZNF652, DICER1, TBL1X, IGF1R, FANCC, SH3BP5, SHISA9, ATRX, SVIL, ZNF609, EVL, ARID1A, RPS8, DIP2B, MREG, RHPN2, SMIM44, DLG1, ACTN1, KYNU, ZMYND8, FOXP1, CACNG4, ZMYND11, FAF1,
MDM2, ZNRF1, B4GALT1, PLCB1, MTDH, GFRA1, MROH1, GNAQ, XIAP, APP, LY6E, VAV2, TFF1, ITPRID2, SLC7A2, USP32, GTF2IRD1, TBC1D9, LDLRAD4, HDGFL3, EPHA4, PPP3CA, HS6ST3, PTPRA, CENPB,
MAP7, NAALADL2, UBTF, EMP2, NMD3, DOCK1, SYNE2, ASAP2, GPD2, RUNX1, DIAPH2, LPP, FBP1, VGLL4, SKA2, KRT19, AGO2, TAPBP, ITGB4, ZNF217, THSD4, SPOPL, CTNND2, SEPTIN9, HNRNPUL1,
CYB561, SERPINA3, TOP2A, TRA2A, CTCF, FZR1, TNRC18, SRSF4, OSBPL10, MAP3K1, DIP2C, SCUBE2, ARFGEF1, MBNL1, PRLR, BMP7, R3HDM2, MED13L, XBP1, ALCAM, DIDO1, TPX2, CCSER1, RNASE3
